Set: GSE174498,GSE174500 0 V 4 ASPARAGINASE HUMAN
Species: Homo sapiens
Database: Enrichr library RummaGEO DrugPerturbations 2025
Study: GSE174498, GSE174500
Set type: genes differentially expressed after treatment with a drug or compound
Resource: https://rummageo.com/

Up-regulated or higher (18):
MARS1 SLC30A1 FBXO38 RHBDD3 PARS2 ZNF425 ZBED8 FGF21 TUBG2 SLC3A2 CACFD1 LRRC24 SESN2 ZSCAN20 PIK3R3 ESRP1 SLC7A11 CSNK1A1

Down-regulated or lower (25):
- GBP4 (guanylate binding protein 4)
- TSPAN8 (tetraspanin 8)
- RBM12 (RNA binding motif protein 12)
- STAT2 (signal transducer and activator of transcription 2)
- REPS1 (RALBP1 associated Eps domain containing 1)
- RBBP6 (RB binding protein 6, ubiquitin ligase)
- CPAP (centrosome assembly and centriole elongation protein)
- UXS1 (UDP-glucuronate decarboxylase 1)
- INTS8 (integrator complex subunit 8)
- SCARA5 (scavenger receptor class A member 5)
- PTPRE (protein tyrosine phosphatase receptor type E)
- FPGT-TNNI3K (FPGT-TNNI3K readthrough)
- CCDC195 (coiled-coil domain containing 195)
- RNF138 (ring finger protein 138)
- U2SURP (U2 snRNP associated SURP domain containing)
- YJU2 (YJU2 splicing factor homolog)
- HLA-DQB2 (major histocompatibility complex, class II, DQ beta 2)
- BEND3 (BEN domain containing 3)
- IFITM2 (interferon induced transmembrane protein 2)
- PPIP5K2 (diphosphoinositol pentakisphosphate kinase 2)
- IDI1 (isopentenyl-diphosphate delta isomerase 1)
- BCOR (BCL6 corepressor)
- SLC9C2 (solute carrier family 9 member C2 (putative))
- BRI3BP (BRI3 binding protein)
- SRSF5 (serine and arginine rich splicing factor 5)
